Organism: Homo sapiens
Source: Harmonizome dataset LINCS L1000 CMAP CRISPR Knockout Consensus Signatures
Set type: gene perturbation
Association: gene-gene associations by differential expression of gene A following perturbation of gene B
Measurement: gene expression by L1000 assay

Increased expression (250):
KRT14, SIRT3, RGCC, KRT5, RGS4, HSPB1, S100A8, CCN2, THBS2, KRT7, AREG, KRT17, TACSTD2, CRABP2, DKK1, ID3, ADIRF, INHBA, EMP1, TRIM29, TM4SF1, CYP1B1, ANXA1, MYBPC1, GABRP,
BGN, MT1E, MT1G, SLC5A6, MT1F, S100A9, POSTN, HTRA1, NEBL, MT1X, ZBED2, FSCN1, ID1, CSTA, BBOX1, PELI1, PCOLCE, CRABP1, PPP1R16B, KRT6B, ARPP19, RFC5, DOK5, ECM1, MT1H,
SPRR3, CA2, TNNT1, ALCAM, VEGFA, AKAP8, PEG10, GPNMB, SYT1, KRT15, KRT6A, SLC38A1, MT1HL1, PPP1R3C, THBS1, PTGS2, GPRC5A, NT5E, HSPH1, NFATC3, CEL, DIPK1A, SWAP70, CHI3L1, PDE4B,
FGFBP1, TAGLN, DAXX, HYAL1, ASS1, PABPC4, SLPI, HS2ST1, SPRR1A, ATP6V1H, IDH2, PLK1, CLDN8, LCP1, MEF2C, CNN2, CD200, PLPPR4, CRYAB, SEC14L1, FOXG1, NTRK2, CCNA2, IGFBP2, S100A2,
GRB7, MYO1B, GLUL, RND3, SPRR1B, EFHD1, TFPI2, PLCB1, IL1RN, ACTA2, ACAN, HSPA1A, CXCL12, EFEMP1, GSTP1, PLS3, TIMP3, VTCN1, GOT1, CLIC5, KRT19, FABP4, GADD45A, FN1, SERPINB2,
CTSD, KLF7, CREB3L2, KLF6, LAMC2, FXYD5, GPX7, SLN, SDC4, CCT8, CHST15, ABHD11, CHMP1B, DSP, CA12, SULF1, PDLIM1, LIMS1, GJA1, BTG3, RCAN1, ALOX15B, KRT16, GSTZ1, SGCE,
PDCD4, TPM4, PCLO, MPZL2, H1-0, MAOB, CCNC, MFAP3L, CEMIP, MT1M, MMP7, INHBB, CDK14, FGFR4, PLAUR, SYT17, MXRA7, PIGP, MRPL40, AK5, DDN, PIK3CA, DUSP11, SKAP2, POLDIP2,
CLDN3, NEFM, FEZ1, DGKA, SLC16A1, SSR3, SMAGP, SERPINB5, HACD2, SPHK1, KRT13, TSPAN7, ADCY2, FCGR2B, EDN1, KRT18, TNNC1, TINAGL1, RFTN1, HLA-DOB, GRAMD2B, SIRPA, AK1, STC2, ASXL2,
SERPINE1, BTF3P11, SMYD2, MMP19, RAB13, MMP9, DLX5, ALOX5, TBC1D1, TGFA, EPAS1, SIK1, ETHE1, USP25, IRF6, CAST, CNN3, ARAP2, FOXO1, TFRC, NDE1, ELF5, TRPS1, GLUD2, VSNL1,
APOLD1, PHLDA1, ATF3, EPS8L2, COPZ2, PRKCI, TPD52L1, SP100, LDB2, THY1, MSMO1, RASGRP3, MUC5AC, CX3CL1, FCRL2, GLYAT, TPST2, ARHGEF2, TXNL1, THBD, PTK2B, PAPSS2, RNF128, GLO1, S100A14

Decreased expression (250):
SSBP2 MAP7 CLGN ADO COL4A5 RRAGA LGR5 RPS4Y1 AGR2 CEBPA LGALS3BP CLU FIS1 KANK2 FOXF1 REEP1 DEGS1 NTS BST2 FGL2 LRIG1 CST3 GALNT7 TOX3 TSPAN8
GNA11 HMGN5 PLXNC1 SPINK2 FBXO11 SERPINE2 NACC2 GRIA2 AKR1B1 EPB41L3 FAM13A NVL CXCL11 MBL2 LAPTM4B KLHL23 KCNK3 ITM2A PLAT VLDLR WASHC4 PBX1 OLFM4 COL15A1 CPVL
ALDH2 CD99 TKTL1 IMPA2 IQGAP2 TENT5A REG3A IFI44L HOXB6 OSR2 NEFH LUC7L3 PTCH1 AMD1 PRKACB NBPF10 LGALS13 QPCT HERC5 IRS2 PRDX2 MLPH FXYD6 SUCO PTGER4
NELL2 GPX3 GALC TNFSF4 SAMHD1 CCL8 CXCL1 COL21A1 CASP10 LTBP2 SUB1 PRUNE2 FCN1 TXNIP RPS6KA5 CPS1 TNFSF10 SIDT2 SLC4A4 RERE ANKRD10 PELI2 SLC3A1 OAS3 ACKR3
PAK1 MAP3K5 BMI1 PTPRD PCSK1 ETNK1 HSD11B1 PDZK1IP1 AOX1 FBXO9 IFITM1 DYNC1H1 NOVA1 NKX2-2 NQO2 SERPINB6 MYCN FAIM FAM13B ZSCAN31 LAMC1 COL4A6 SMC1A EEF1A2 CXCL5
AKR1B10 CDKN1C IFI27 MFHAS1 SELENOP SCUBE2 PIP4K2A KLF3-AS1 MTMR11 MS4A6A UBP1 ARL6IP5 MLLT3 IFI6 SMARCA2 EDRF1 MOCOS GCH1 INTS6 PCNX4 CCL19 DNMT3B ZCCHC24 TENT5C SEMA4D
CSTF2T BCL11B PMP22 TCIM CALCA PLCB4 NDN IFIT1 CYP26B1 SLIT2 AFF1 SI MMP3 LGR4 PLOD2 KLC1 RSAD2 VANGL1 MSX1 USP48 RUFY3 NOTCH2NLA MLH3 AKAP7 LDLRAP1
CASP1 MPPED2 GLCE REG1A VCL KCND3 TGFBR3 MAGED1 NINJ2 NPR3 CALCB TRIM36 SNHG14 ITGA7 CMTR1 RAD23B ME1 GSPT2 ACE2 RP2 ULK2 TRPC1 RBPMS TLE2 ALDH3A2
GPC4 CHN2 ADGRG2 SLC7A7 ALDH9A1 SCG5 FOXA1 KDM5A ZNF302 S100A4 SLC25A6 FBXL14 SLC24A3 HIPK1 GAS1 CRY1 SOX11 NSG1 FOXF2 SLC44A4 ELOVL5 C2CD5 ARG1 BBX PLAAT4
DENND5A ISG15 STXBP2 ACP3 MLEC PAPOLA PDZRN3 MFAP4 ARID4B NANOG MGLL SVIL BCHE TBX3 TIGAR NAV3 PNMA1 BMPR1A KIF1B BAZ2B MMP1 RHOH TMX1 COL1A2 BTBD3

Gene set: F11
coagulation factor XI. This gene encodes coagulation factor XI of the blood coagulation cascade. This protein is present in plasma as a zymogen, which is a unique plasma coagulation enzyme because it exists as a homodimer consisting of two identical polypeptide chains linked by disulfide bonds. During activation of the plasma factor XI, an internal peptide bond is cleaved by factor XIIa (or XII) in each of the two chains, resulting in activated factor XIa, a serine protease composed of two heavy and two light chains held together by disulfide bonds. This activated plasma factor XI triggers the middle phase of the intrisic pathway of blood coagulation by activating factor IX. Defects in this factor lead to Rosenthal syndrome, a blood coagulation abnormality. [provided by RefSeq, Jul 2008] (NCBI Entrez Gene Database, 2160)
Link: https://ncbi.nlm.nih.gov/gene/2160
